Organism: Homo sapiens
Source: Harmonizome dataset LINCS L1000 CMAP CRISPR Knockout Consensus Signatures
Set type: gene perturbation
Association: gene-gene associations by differential expression of gene A following perturbation of gene B
Measurement: gene expression by L1000 assay

Increased expression (250):
ZDHHC6, OLFM4, PDZK1IP1, TCN1, NES, TFF1, LSM5, LTF, MCAM, SRGN, TM9SF3, PUF60, LGALS13, RGS5, RUNX3, SERPINA1, MGLL, CXCL14, CXCL12, PDZK1, ANO10, MS4A3, SFRP1, CTSG, KCNJ16,
EEF1A2, PTK2, RPS4Y1, HBB, MET, EIF1AY, JUND, COL18A1, MSN, SLC22A4, GATM, P3H2, PTN, GALC, CA12, GOLM1, PBX1, INSR, SLC4A1, CCL4, VEGFA, IGFBP4, PPP1R16B, NTRK2, PODXL,
EPHB2, SERPINB9, CD93, ALOX5AP, CTSW, PROM1, PRPF4, CH25H, CXCL1, HSPA5, AHSP, DHRS11, SELENBP1, MNDA, SLC4A4, LASP1, TNFSF10, VWF, GRIA2, GABRE, NTS, STK17A, ACSL5, LRP2, DEFB1,
KDM5D, SELL, GALNT6, TACSTD2, SCRIB, IER2, KBTBD11, NQO2, FTO, GOLGA8H, ARID1A, PDE4B, SEMA4D, PCGF2, TARP, CLC, CX3CL1, ABLIM1, GPRC5B, KCNJ15, RALB, SORD, TAOK3, ARAP3, PIP4K2A,
TBX3, LMO2, PTHLH, KCNJ2, SCGB2A2, NELL2, EGR2, WFDC1, IMPDH2, TNIK, SLC7A11, CHD7, SLC7A5, PRDX2, CDH5, LIMCH1, FHOD1, VLDLR, PGGHG, HNRNPA1, CIZ1, LDB2, TXN, PTCH1, NHERF1,
ZYX, PLPP2, PDZD8, TEK, G0S2, CDC42BPB, MAOB, CPA3, ASAP1, HBD, AOC1, ADO, XPO7, RPS17, BST2, PLA1A, FNBP1, TYRO3, SLC16A4, COX15, GPR183, LXN, ENG, ADGRF5, SLC2A4RG,
P4HB, CHN2, LY75, EEIG1, ABHD6, ACSL1, CCR7, AMMECR1, ABCG2, ANPEP, PTDSS1, DAB2, HEY1, EPHX1, ARID4A, ARMCX2, FGFR1, NASP, A2M, PLXND1, PLIN2, ARMCX6, RPL36, MARCKSL1, REEP1,
PPBP, DNASE1L3, SEL1L3, AZU1, PLAAT3, GIMAP4, SERPINE2, MLEC, RASSF2, HNMT, USH1C, ZBTB18, PGAP3, QSOX1, ANOS1, SEC14L1, ADGRL4, GALNT7, CXCL6, KHSRP, SNRK, CLIP2, FOXF1, TNS1, S100A12,
RET, ARHGDIB, ENPEP, SCGB1D2, MARCHF8, C1orf115, NKG7, SLCO2A1, JARID2, PPP1R17, EIF4B, RBM34, FCGBP, CTSC, GNAQ, DYSF, RPRD2, TUBB2A, CRABP1, ALAS2, AGT, HSDL2, SLC3A1, NEO1, METTL9,
SUSD4, DCHS1, PLAT, AGRN, RRM1, RNASE2, PAK1, CFI, NID1, EFEMP2, SLAMF7, SORBS3, CST7, ATP1A1, TTC39A, ATP1A2, BOP1, ECPAS, PPDPF, CPSF1, TOMM20, CEACAM5, MGAM, JCHAIN, MSL1

Decreased expression (249):
CD9, CTSK, CHEK2, SYNGR3, USP7, DSP, COMP, NEAT1, NUPR1, POLG2, XIC, PERP, FN1, SERPINF1, TIMP3, GPNMB, THBS2, EIF5A, IFRD2, BAD, KRAS, GLUL, GAPDH, AEBP1, DNMT3A,
PCP4, LRRC15, GLOD4, CCL20, CEL, MFAP5, DCN, RAMP1, MAFB, FOXD1, SOD2, ASPN, CASP2, SST, SLC38A1, ALDH3A2, FXYD3, THBS1, EFNA1, HTRA1, OSR2, ROBO1, IFI6, MLF1, NFAT5,
ENC1, CCNG2, WASL, ADH1B, F2RL1, H1-2, AKR1C2, SFRP4, COL11A1, SDC2, S100A2, STAP2, TIPRL, PON3, DHRS2, GUSBP3, KLF5, INHBA, EMP1, LDHA, TFAM, MT1M, DEF8, TPD52L1, AHR,
CCN5, UFL1, PENK, FABP4, TXNIP, NBPF10, ANKRD36, GCHFR, ATF3, H2BC5, TMEM260, ZNF124, TNFAIP2, COL10A1, CSRP3, PHTF2, GNAO1, SERPIND1, ODC1, PSMA5, DEPP1, SGCE, TRMT112, CTNND1, NUDT11,
HSPA2, ABHD3, MOXD1, FBLN2, PRKCZ, LGR5, CTSS, TMEM70, PCK1, CTBS, SERPINA6, P4HA1, C1R, NT5E, DNAJA3, IFI30, NUTF2, SULT2A1, CPB2, BAG2, AKR1C1, DPT, ANGPT1, TRAPPC8, ATP6V1F,
CCN3, COMT, TPST1, HSD17B6, CILP, SRSF10, CXCL10, SULF1, MAGEA3, DLX2, TDO2, TRMT11, GADD45A, STK26, MRPS16, PRELP, FST, DPYSL2, MPC2, SFTPB, LIMK2, PTP4A1, NAMPT, ACOT13, NUP58,
PPP2R5E, PPL, PRDX4, KLHL24, CYB5A, C1QTNF3, MAP7, KDELR3, RNF6, ARL6IP5, C1RL, H2BC12, AKR1C4, GPR88, TMEM47, PLA2G2A, KLF9, CIAO3, ADH1A, CD52, NIF3L1, POLR2J2, POLR2D, TMEM50B, SNAP29,
PSMA6, PARD3, MYO1B, TMSB15A, SIK1, CMAHP, YBX3, UBR2, HPR, SPTSSA, GCH1, C1S, MRPS12, PDGFRA, CDO1, WASF1, CREB1, VCAM1, FGFR3, PTGES, ANKRD10, MBD2, ATP2B2, C6, RSRC1,
IFIH1, TGIF1, ISG20, MREG, SLC25A14, CHIC2, MRPL18, LDAF1, S100P, SERPING1, SRPK2, SDS, MN1, SEPTIN11, CLGN, SIKE1, WIF1, TNNT1, TOX3, FIP1L1, TPP2, MFHAS1, GSAP, COPE, MMP11,
CLDN1, VSIG4, CDK2AP1, E2F5, CD163, CCND2, MDM4, GLS2, HSPE1, LYPLA1, SPIN1, FTH1, GUCY1A1, RRAGA, MAP1LC3B, SLC26A2, CERT1, EIF2S3, POLR2J, TMEM126B, FDX1, TFB2M, ABHD2, STAG3

Gene list: BLTP3A
bridge-like lipid transfer protein family member 3A (NCBI Entrez Gene Database, 54887)
Link: https://ncbi.nlm.nih.gov/gene/54887
